# Razoxane

Organism: Homo sapiens
Source: Enrichr library LINCS L1000 Chem Pert Consensus Sigs
Set type: genes differentially expressed after treatment with a drug or compound
Resource: https://maayanlab.cloud/sigcom-lincs/#/Download

Up-regulated or higher (243):
HOXB13, CLIC3, SHC1, FOSL1, OXSR1, SNF8, KIF5B, COL9A2, ANXA1, DLGAP5, DKK3, FOXA2, COL4A5, TLN1, CLTB, COCH, PALLD, JMJD6, MSMB, IL1R2, MYD88, EIF4G2, PPP3CA, ITGA6, SPTAN1,
MARCKS, AK1, NVL, ZMAT3, ALCAM, SLC2A5, ISCU, RFX5, CAV1, CD86, EIF5B, UTP14A, MYBL1, C5AR1, AQP3, EPB41L2, RHOF, MICAL1, KLK3, COL7A1, CAVIN1, PSMD2, KRT18, ATF7IP, COL4A6,
DLK1, CCDC86, AOPEP, PHLDA2, AURKA, SERPINA5, RAMP1, GAL, POLR3E, MAP7D1, GMPR, SACM1L, PEBP1, ITGB4, METAP2, TCTA, CDC20, S100A10, GATA2, OAS3, PLK1, CYTL1, SDC2, NEBL, KRT15,
NEFH, MARK4, FGFR3, RBP4, MFSD12, SLC39A8, TPM1, ZC3HAV1, FABP5, GALC, CAP2, CENPF, RRS1, MYO5A, DEGS1, IFIT3, BAG3, SSBP3, MSX1, RRAS, AMDHD2, SFPQ, ST6GAL1, HSP90AB1, CAB39,
IL18, PERP, GLIPR1, SDC3, CCNB2, GABRE, LIMS1, NOP16, CAPN2, HSPA8, STEAP3, ZYX, MBD2, LRPAP1, EGR2, NTAN1, TIPARP, DDX3X, SOX9, MSN, CAV2, CRYBG1, NAP1L3, PTGDS, TFF1,
FGF13, CARMIL1, RASL12, FUCA1, ASXL2, ERBB2, KLK2, DYNLL1, RREB1, GPX3, CENPE, IRAK1, CDA, HERC6, COLEC12, NEK2, TUBA4A, HACD1, ARPC2, SEC62, SIRT3, CNN3, FKBP1A, PTTG1IP, KIF20A,
PAPSS1, INHBB, MAF, CDH1, IFI27, FLNA, CCNB1, PCDH9, FZD2, SP100, EBNA1BP2, MAP7, PRSS23, ZNF652, IER5, THAP11, SESN1, CKB, HSPB8, CDH17, KPNA2, PHLDA1, ARHGDIB, TSPAN8, VAMP8,
FOSB, AIM2, BASP1, IRS1, MBNL1, PLEK2, SP110, TIMP1, OAS2, KIF14, ACTC1, TUBB4B, TIMM13, SERPINB5, NT5E, TRIM14, CCN1, PSMD9, COG7, KRT81, TGM2, IDO1, IGSF1, CXADR, EPHA2,
RTCA, PODXL, ZNF91, MX1, MALL, NELL2, TRAPPC3, SAP18, GNA11, EPB41L3, OSBPL10, ITGA3, CAP1, FXR1, CDKN1A, SPTBN1, LARS2, FPR3, ISG15, PLA2G7, TAX1BP3, OSBPL3, ANGPT1, CES2, TGFBI,
ITGB1, DRAP1, SLC26A2, DKK1, S100A11, CALM3, CLIC1, TMEM158, CCL2, STK10, MFAP3L, ALDH5A1, ABCC3, IRS2, HNMT, TMSB15A, CD44, HMGA1

Down-regulated or lower (244):
DUSP5, ATP1A1, PGD, RAD51AP1, CYB5A, GBE1, RAB27A, MCM4, UBR7, PDE8A, DLD, E2F8, IMPA2, CDK2, ANGPTL2, RECQL, GPI, KLK5, DNAJB9, CREB5, SYNE2, CA2, CCNF, FEN1, RPS4Y1,
SMCHD1, GCA, DAD1, TYMS, GFPT1, TSC22D3, RP2, CD58, ACO1, SCGB2A1, TMEM267, WFDC2, RAB20, PSPH, HERPUD1, NUSAP1, CHAC1, ACADM, DCN, S100A9, CSNK1E, PRIM1, ALDOC, PYROXD1, CRIP2,
SHMT1, PCLAF, CFB, NUP210, RFC4, SPARCL1, DCK, MSH6, FAP, EMX2, SEH1L, BNIP3, KCNJ15, SLC6A8, ATP1B1, LRRC17, CXCL12, MCM5, LYZ, TCIM, SCGB2A2, ENPEP, PLTP, CRIP1, PHTF2,
EIF4EBP1, BGN, CYP4F3, PCK2, MTHFD1, C1QTNF3, MAP3K8, TMEM45A, THBS2, CD200, SUSD6, POLD3, ZFPM2, HADH, FXYD3, CRISPLD2, GINS2, AHCYL1, HSPA6, CDCA4, HAUS4, CDC7, PPP1R13B, ASPH, TCN1,
DDIT4, RPA3, XBP1, SCGB1D2, PSMG1, CCNE2, METTL18, AKR1B10, ABCB6, COL15A1, SPART, DACT1, MFAP5, COXFA4L2, RANBP1, TRIM13, GAS1, RUFY3, DEPP1, THAP12, HSPA13, HMOX1, EPHX1, MCM2, ERLIN2,
ASPN, NDRG2, ITM2A, PDGFRA, JCHAIN, SLC7A1, UBE2A, GALNT12, RIF1, HBB, PLAT, AKR1C3, TFF3, P4HA1, TOP2A, ASNS, YEATS4, ADAMTS5, RFC2, AKR1C2, CILP, COL3A1, STC2, S100A8, POU2AF1,
CCP110, TUBB6, PDGFRL, AKR1C1, C3, RBP1, CLDND1, INSIG1, C1S, PTP4A3, PRDX2, SHMT2, VLDLR, SPINK1, GINS1, SLC19A2, FBXO11, ACAT2, TM7SF2, KCNJ2, NPC1, ZBTB35, VCAM1, HOXA5, SLC15A2,
PLCB1, PHGDH, ERLIN1, PDE1A, DCXR, NQO1, MBP, ATAD2, MTHFD2, FIS1, NKG7, RMI1, IDH1, LTBP3, PSAT1, FBXO5, TMF1, RBBP8, PTGIS, MCF2L, TMEM38B, ARHGAP32, TMPRSS3, SLC4A4, USP1,
GSTA4, ID4, FANCL, CDT1, TNFAIP6, VPS72, HILPDA, DDIT3, TAGLN, PCNA, FRY, SCNN1A, AGA, ICMT, MDFIC, AK4, DCUN1D4, HELLS, PMM1, DTL, TRPC1, SULF1, LAMP5, CXCL6, ENO2,
SSR4, CDC45, TOPBP1, SCD, GATM, GCH1, SIAH2, PAXIP1, CXCL9, CDK1, EZH2, RECK, LRIG1, NOTCH3, DHCR7, CGRRF1, TMEM97, CDK4, MCM6
